Organism: Homo sapiens
Source: Harmonizome dataset Carcinogenome Chemical Perturbation Carcinogenicity Signatures
Set type: small molecule perturbation
Association: gene-small molecule perturbation associations by differential expression of gene following small molecule perturbation
Measurement: gene expression by L1000 assay

Increased expression (33):
P4HTM LOC122526780 GSTZ1 GPER1 GPATCH8 NUDT9 NUP133 VGLL4 MEST C2CD2 SSBP2 CHEK2 ETS1 ADAT1 RPS6KA1 FCHO1 RALGDS COG2 RBM41 CCNF CORO1A CD40 ADH5 CEP57 CTSL
TBXT TNFSF12 ZNF589 VEZT ABCA8 PAF1 CDC45 TMEM51

Decreased expression (26):
PKIG, ADI1, TARBP1, IARS2, NGRN, LDHD, GTPBP8, YTHDF1, HMGCS1, ST6GALNAC2, SCAND1, DCK, DHRS7, FOS, DECR1, MAP4K4, PLEKHJ1, EIF5, CGREF1, PROS1, PSMG1, MAP2K5, TOMM34, FAM168B, TM9SF2,
TM9SF3

Gene set: CRCGN011_HEPG2_24H:K06
3-(p-chlorophenyl)-1,1-di?methyl?urea 1.23 um perturbation at 24 h in HEPG2 (Carcinogenome)
